# Etoposide-188 mg/kg in Corn Oil-Rat-Bone marrow-5d

Organism: Rattus norvegicus
Source: Enrichr library DrugMatrix
Set type: genes differentially expressed in rat or human cells and tissues after a compound
Resource: https://ntp.niehs.nih.gov/drugmatrix/

Up-regulated or higher (303):
Adgre5, Papss1, Tpsb2, Fuca1, Litaf, Gtf3c1, Fth1, Alox5ap, Nnat, Cfl1, Cotl1, Lat, Sypl1, Tyrobp, Anxa1, Bach1, Itgb2, Apoe, Kmt5c, Sqor, Id1, Uqcrh, Manf, Hmga2, Canx,
Selenop, C3, Vcam1, Tor1aip1, Pklr, Septin1, Acp5, Ybx1, Yipf5, Dnajc3, Rps5, Hck, Sdf2l1, Lcp2, Slco2b1, Id3, Plbd1, Dgat2, Hpn, Cpa3, Rac1, Mmp9, Npy, Pcolce, Zfp36l1,
Timp2, Fcgr1a, Cdo1, Ccl5, Ssr2, Psma2, Lcp1, Tacr1, Pglyrp1, Trrap, Cox5a, Lcn2, Ppp3ca, Prex1, Degs1, Hp, Dnase1l3, Rpl32, Rilpl2, Map2k5, Eif4ebp1, Dynll1, Stk10, Shisa5, Ldhal1,
Ltb4r, Vim, Zc3h7a, Cr1l, Ctla2a, Cd47, Lamtor2, Sptbn1, Upp1, Nfe2l2, G6pd, Ywhah, Tmed10, Atp6v1a, Tcf7, Mrpl17, Nlgn2, Ctss, Anxa2, Msrb1, Cstb, Adam15, Prr13, Coro1b, Fabp4,
Rps20, Etfb, Vps9d1, Cops9, Hspa5, Rnf130, Lrg1, Arap1, Tgoln2, Fkbp11, Smap2, Srgn, Spp1, Gmfg, LOC498277, Dapk1, Ran, Id2, Psma6, C5ar1, Ostf1, Ppp1r18, Vsir, Rpl29, Jak3,
Cdk19, Coxfa4l3, Rnaset2, Cdh1, Coa5, Lamp1, Znrf1, Sh3bgrl3, Ddx21, Acta2, Apoa1, Nme2, Il16, Txnip, Uqcrc2, Dennd4b, Pgam1, Lgals3, Rpl6, Snw1, Hmox1, Sod2, Atp6v1c1, Ccl6, Tmem176a,
Glod4, Septin9, Nkg7, Gpx3, Glmp, Slpi, Ldha, Fmnl1, Serp1, Vwf, Ttc13, Selenof, Cdc42, Myof, Rhog, Flna, Fcgrt, Ifngr1, Gda, RT1-DMa, Lypla2, Fcna, Ptpn18, Emc6, Ppp1ca,
Clta, Lrp1, C2, Scamp2, Ptprc, Tpm4, Laptm5, Rpl35a, Cebpd, Ogfrl1, Ripk3, Myo9b, Sdf4, Arhgdib, Aif1, Zfp638, Ralb, Oas1k, Sort1, Gadd45a, Rnasel, Mgmt, Cdc50a, Eif4a1, Dpp7,
Cavin3, Hadh, Creld2, Pilrb2l2, Ebf3, Cbln2, Alox5, Cnn2, Pts, Gbe1, C1qa, Alas1, Itm2c, Ptpn7, Stat3, Fkbp1a, Sert1, Arpc1b, Limd2, LOC120101643, Cma1, Cd63, Ctsf, Hspa8, Coro7,
Ethe1, Atp5f1a, Wbp1l, Nedd8, Calm2, Aldh3a2, Med10, Smad5, Arrb2, Vdac2, Xdh, C1qb, Cd53, Ywhag, Rassf5, Inpp5b, Fmo1, Tmem86a, Farsb, Prdx1, Asic3, Gpnmb, Fcgr3a, Tpsab1, Skap2,
Isca2, Clec4a3, Myadm, Bud23, Ankrd13a, Cpne3, Rps8, Lsp1, C1qc, Pttg1ip, Cd74, Myh9, Dstn, Rab5if, Lyz2, Glul, Cpt1a, Pgap6, Ptpn11, Nisch, Tmbim6, Tes, Os9, Vps29, Gstp1,
Slc40a1, Pdlim1, Gpsm3, Dusp2, Tmed2, Evi2a, Cxcl12, Irf1, Pgk1, Smpd1, Taldo1, Ceacam1, RT1-Da, Psmb9, Wdr1, Popdc2, Mrps5, Rps7-ps20, Chst12, Usf2, Morc3, Sparc, LOC100910973, G0s2, Camk2g,
Anpep, Ibsp, Grn

Down-regulated or lower (297):
Cdkn2c, Dut, Fbxo7, Rpl23, Minpp1, Asns, Wdr45, Tfrc, Eef1e1, Usp7, Usp5, Abcb10, Cdc25b, Hnrnpm, Cyb5a, Hipk1, Serbp1, Mta2, Ndufb11, Bola3, Selenbp1, Sf3b2, Hopx, Supt16h, LOC120102456,
Prg2, Khk, Ndufa5, Ppp1r9b, Stradb, Plcl2, Ubqln4, H1f0, Dlgap5, Mxd3, Top1, Hprt1, Dnajc9, Atp6ap2, Lig4, Tmpo, Zfand6, Mki67, Rbm8a, Polr2g, Hdac1, Smox, HIST1H4B, Blk, Mmp14,
Ppp2r5c, Ebf1, Phb2, LOC366772, Rec114, S100a9, Phf2, Racgap1, Nmnat3, Cd36, Stmn1, Psmc4, Usp32, C1qbp, Mier1, Abcb6, Ybx3, Tmem256, Ints13, Hmgb2, Creg1, Espl1, Snx3, Igfbp5, Trak2,
Nsun2, Pacc1, Rbm10, Guk1, Arhgap11a, Akt2, Psme4, Tmed9, Copb2, Arf5, Arl4a, Slc30a9, Lsm14a, Rps15, Txn1, Slu7, Cnot8, Hnrnpa1, Calm3, Haus4, Ube2l6, Ppm1a, Kifc1, Gars1, Tpt1,
Tmem50a, Cops4, Npm1, H2az2, Rb1, Sod1, Eif4e2, Fancd2, Prph, Urah, Atad2, Lsm5, Furin, Atosb, Urod, Mrpl28, Ube2j2, Hbs1l, Ndel1, Lgals3bp, Rpl10, Prc1, Maf1, Ccni, Kif15,
Ucp2, Kat2b, Tln1, Tmcc2, Mat2b, Rnf187, RGD1564906, Phospho1, Rack1, Rps6, Ptp4a3, Gclm, Tubb5, Bcas2, Carhsp1, Cbx5, Cd37, Sephs1, Bpgm, Tuba1b, Mybl2, Fmnl3, Cdca8, Snrpel1, Cpeb4,
Fen1, Xpo7, Dnmt1, Prkar2a, Dohh, Pck2, Orc6, Cep85, Itpa, Hmbs, Jchain, Rnps1, Kmt5a, Cmpk1, Prf1, Trappc1, Nxt1, Rnf10, Ankrd13c, Rpl12, Mknk1, Cdv3l1, Tubb4b, Lmo4, Fech,
Ap2m1, Larp4b, Mpst, Alad, Rps19, S100a4, Lyl1, Bzw1, Serf2, Pip5k1b, Sltm, LOC685548, B3GNT1, Wbp2, Vdac3, Anp32e, Ip6k1, Dot1l, Adprs, Spc24, Ca2, Als2cl, Pabir1, Kel, Prdx2,
Mkrn1, Uba2, Fcnb, Rps11, Trir, Stmp1, Rmnd5a, Rsad2, Ankmy2, Msl2, Rexo2, Eif2s1, Emb, Ube2b, Cmpk2, Abtb1, Tprg1l, Tcf19, Glcci1, Hemgn, Taf4, Fam174a, Pcbp1, Mpp1, Cnppd1,
Med25, Isca1, Rfc3, Cdc45, Ctbp1, Fn3k, Mgst1, Cnp, Hectd1, Tmem14c, Resf1, Atp5mc3, Arl5c, Ccna2, Hk1, Tcp1, Nup210, Ttyh3, Raly, Mthfd2, Actl6a, Cdip1, Dhrs11, Ckap5, Rnf139,
Tlnrd1, Ptpa, Ncapd2, Srd5a3, Rrm1, Nop53, Gclc, Alox15, Dazap1, Ube2r2, Dek, Csrp1, Lig1, Mrfap1, Cdk1, Mylk2, Gypc, Rpl10a, Rps3a, Gata1, Gpcpd1, Kcnn4, Bnip3l, Hnrnpk, Trim28,
Memo1, Dennd5a, Ypel4, Ubl4a, Pkib, Etf1, Btg2, Cdr2, Cxxc5, Slc4a1, Incenp, Rpsa, Kgd4, Nedd4l, Fam117a, Dhrs1, Clk3, H2ax, Alas2, Ncaph2, RGD1561181, Ifrd2
